Organism: Homo sapiens
Source: Harmonizome dataset Tahoe Therapeutics Tahoe 100M Perturbation Atlas
Set type: drug perturbation
Association: gene-drug perturbation associations by differential expression of gene following drug perturbation
Measurement: gene expression by RNA-seq

Increased expression (100):
TMC5 LMO7 CEACAM5 MBNL2 EMP1 TPT1 FTL NDRG1 EEPD1 ITGA2 SPTBN1 ANXA1 FTH1 RPS6 B2M GULP1 AKAP13 FNDC3B EIF1 MYOF TNFRSF21 FRMD5 DSPP EZR PTPRK
RPL26 AKAP9 NUPR1 ERO1A DSG2 GOLGB1 MACC1 DSTN TXNIP RPS25 IGF2BP2 MYO1E BACE2 RPS12 DST TM4SF1 MCU LDLRAD4 KLF6 RFX2 AGR3 RPS8 POF1B UGCG GDA
FGFR2 PCSK5 KLF5 ARHGEF12 HSPA8 RPL23 EXPH5 HDAC9 EIF4A2 PHF3 FOXP1 SGMS2 PPP1R15A TMEM45B PDLIM5 MYADM RASEF MUC17 SEPTIN9 SQSTM1 UBE2H LPP N4BP2L2 RPS27 LCN2
RPS16 RPL19 RPL7 PNRC1 EEF1A1 ADAM28 RPS19 SYNE2 SPATA13 DOCK5 FRY UBC ZSWIM6 KLHL24 RPS13 MBNL1 RPL34 RMND5A RPS2 EXT1 DYNLT3 ANXA3 GOLGA4 LOC112694756 ADGRF1

Decreased expression (100):
NPSR1, GMDS, HSD17B12, HSPA5, CEMIP, ANLN, HSP90B1, ITGA6, SCD, HNRNPA2B1, SMC4, CTNNB1, EHBP1, TOP2A, FLNB, PDIA3, MKI67, ECT2, DIAPH3, DLG1, ACACA, ACSL3, TFRC, HSP90AA1, INSIG1,
ANKRD11, CTBP2, ANO1, KRT8, RRM2, RRBP1, IARS1, BIRC6, TNFRSF10B, PTMA, HYOU1, CD46, NHSL1, SLC7A11, EZH2, FDFT1, ANXA2, RNF43, ACSS2, FAT1, PDIA4, PRKDC, HMGCS1, XPO1, POLA1,
CAMKMT, GSK3B, GPHN, GNAS, DEK, S100A10, ATAD2, ZFAND3, SRPK2, PRKCA, TANC1, GARS1, NUCKS1, SLC2A1, APLP2, ASNS, KPNB1, PDIA6, ADIPOR2, SLCO1B3, SAMD12, TPX2, BRCA1, TAF15, ARL6IP1,
RBM25, MECOM, DDX5, ACTN4, LPIN1, ACSL1, FBXO11, FANCI, SMC1A, H1-0, ZMYM2, TMEM135, AHNAK, YWHAB, CENPP, CCNL1, ZC3H12B, AP1S3, THOC2, SREBF2, NSD2, MTHFD1L, YAP1, VTI1A, RTN4

Set: AZD-8055_KATO III
AZD-8055 perturbation in KATO III cell line (Tahoe Therapeutics)
